# Hbv-Mll4 Integration Basis Chinese GSE65485 1

Organism: Homo sapiens
Source: Enrichr library RNAseq Automatic GEO Signatures Human
Set type: genes differentially expressed between conditions of a GEO RNA-seq study

Up-regulated or higher (250):
AADAT, ABCA10, ABCA9, ABHD18, AC005077.7, AC022153.1, ADAMTS13, ADCY1, ADGRB3, ADGRG7, ADRA1A, ADRA2B, ADRB1, ALLC, AMD1P4, AMHR2, AMPD1, ANGPTL1, ANGPTL6, ANKRD55, ANXA10, ASPA, ASS1P2, AVPR1A, BCO2,
BMP10, BMP5, BMPER, C14orf180, C3orf85, C9orf72, CALN1, CAMK2B, CCBE1, CCDC196, CCL14, CD5L, CDC37L1, CDH19, CETP, CFAP251, CFAP74, CFP, CHRM2, CHST4, CLEC1B, CLEC4G, CLEC4GP1, CLEC4M, CLRN3,
CLTRN, CNDP1, CNTN3, COL25A1, COL6A6, COLEC10, COX6B1P4, CPEB3, CPED1, CRHBP, CROCC2, CSRNP1, CTC-539A10.7, CTNNA3, CXCL14, CYP1A2, CYP26A1, CYP2C19, CYP39A1, CYP3A43, DACH1, DCUN1D3, DEPDC7, DIRAS3, DNAJC25,
DNASE1L3, DPF3, DPPA2P4, DSCAM, ECM1, ECT2L, EEF1B2P5, EGR1, EGR2, EGR3, EPHB1, ESR1, ESRRG, EXPH5, FAM13A, FAM163B, FAM9B, FANCC, FCN2, FCN3, FITM1, FOLH1B, FOS, FOSB, FREM2,
FRMD4B, GALNTL6, GCNT1P3, GDF2, GFRAL, GNAO1, GNRH2, GPM6A, GRAMD1C, GREM2, GRM8, GTF2IP7, GXYLT1P3, HAND2, HEPACAM, HEPN1, HGF, HHIP, HMGCLL1, IDNK, IDO2, IL33R, INMT, INPP5B, INS-IGF2,
ITGAD, ITLN1, KAZN, KBTBD11, KCND3, KCNE1, KCNN2, KCTD9P4, KDM8, LDHAL6EP, LGSN, LHX2, LIFR, LILRB5, LONRF1, LPO, LRRC55, LRRTM3, LYVE1, MAN1C1, MARCO, MBL1P, MEIS3P2, MRO, MSRA,
MT1B, MT1CP, MT1DP, MT1F, MT1H, MT1JP, MT1L, MT1M, MTUS2, MYL3, N4BP2L1, NAT1, NAT2, NCAM1, NDST3, NMRK1, NOCT, NPAP1P4, NPM1P11, NPY1R, NPY5R, NR4A3, NTF3, NUDT10, NXF3,
OIT3, PAMR1, PCDH9, PDE7B, PDE8B, PDZRN4, PELI2, PITPNM3, PLCXD3, PLGLA, PPM1K, PRIMA1, PTGS2, PTH1R, PVALB, PZP, RANBP3L, RBMS3, RCAN1, RETREG1, RGPD3, RIPOR3, RLIMP1, RND3, RNF125,
RP11-116B13.1, RP11-130L8.3, RP11-384C12.1, RP11-467J12.4, RP11-815J4.6, RP3-342P20.2, RP3-407E4.2, RP3-407E4.3, RSPO3, SACK1F, SAMD11, SCN7A, SEC62, SFRP1, SFRP5, SFTPA1, SFTPA2, SFTPC, SIGLEC11, SLC16A4, SLC25A52, SLC26A5, SLC6A13, SLCO1B3, SLITRK3,
SLITRK6, SMCO3, SMUG1P1, SOCS2, SPATA7, SPSB4, SRD5A2, SSR1P1, ST6GAL2, STAB2, STEAP4, SULT1E1, SYT10, SYT9, TBXA2R, TH, TMEM100, TMEM200C, TMEM26, TRPV3, TTC36, TUBE1, VIPR1, YWHAQP5, ZFP1

Down-regulated or lower (250):
ABCF1, ACBD6, ACLY, ACTG1, ACTN4, ADAM15, AGPAT1, ALG3, ANAPC7, ANKRD52, ANLN, APEX2, ARHGAP11A, ARHGEF11, ARHGEF39, ASF1B, ASPM, ATF6B, ATP6AP1, ATP6V1F, ATRIP, BLTP2, BOP1, BUB1, BUB1B,
C19orf67, CAPN1, CAPN11, CCDC137, CCNA2, CCNB1, CCNB2, CCT3, CCT5, CCT6A, CD34, CDC25C, CDC45, CDC6, CDCA2, CDCA5, CDCA8, CDK1, CDK16, CDKN3, CDT1, CENPA, CENPE, CENPF, CEP131,
CEP250, CEP55, CFL1, CKAP2, CKAP2L, COL4A1, COX4I2, CYBC1, DAXX, DCTN2, DDX12P, DDX39A, DDX41, DDX49, DEPDC1, DHX9, DLGAP5, DNAJB11, DRAP1, DROSHA, DTL, DYNC1H1, E2F1, EFTUD2, EHD4,
EHMT2, EIF3D, ELOVL1, EME1, ENAH, ENTREP3, EPRS1, EXO1, FLAD1, FTH1P16, GABRD, GARS1, GBA1, GORASP2, GOSR2, GPATCH4, GPC3, GPRIN1, HGS, HIGD1B, HJURP, HM13, HMGA1, HMGXB3, HMMR,
HNRNPA3P6, HNRNPR, HSP90AB1, HSPB1, ILF2, INCENP, INTS7, IPO9, IQGAP3, IRAK1, ITGA6, KIF14, KIF20A, KIF2C, KIF4A, KIFC1, KPNA2, LAMC1, LASP1, LMNA, LRRC14, LRRC59, MACROH2A1, MARK4, MARS1,
MCAM, MCM3, MCM5, MCM6, MCM7, MED12, MED24, MELK, METTL13, METTL3, MID1IP1, MKI67, MSH2, MSTO1, MSTO2P, MYO19, NAT10, NCAPG, NCAPH, NEK2, NELFE, NHSL3, NOP56, NPLOC4, NR2C2AP,
NSUN5, NUF2, NUP62, NUSAP1, PA2G4, PACC1, PARP1, PBK, PCNX3, PEA15, PIGT, PIGU, PLOD3, PLVAP, POGK, POLD1, POLR1A, PPIA, PPM1G, PRC1, PRPF6, PSMB4, PSMC4, PSMD2, PSMD4,
PSME3, PTTG1, PYCR2, PYGB, PYGO2, QARS, RAD54L, RALGAPA1P1, RAN, RANGAP1, RDM1, RECQL4, RFX5, RP11-10K17.3, RPN2, RRM2, RUMY3, RUVBL1, SAC3D1, SCAMP3, SCRIB, SF3B4, SH3BP5L, SIPA1L3, SKA3,
SLC25A39, SLC26A6, SLC39A1, SMARCA4, SMARCE1, SMG5, SMURF2P1, SNRPC, SPDL1, SPTAN1, SSR2, STIP1, TAF6, TAGLN2, TBC1D16, TCF19, TCHP, TEDC2, THY1, TKT, TMEM9, TOB2P1, TONSL, TOP2A, TPM3,
TPR, TRAIP, TRIM27, TROAP, TSEN54, TUBA1B, TUBA1C, TUBB, TUBB4B, TUBG1, UBAP2L, UBD, UBE2T, UBQLN4, UCK2, UXS1, VARS1, VPS16, VPS72, YEATS2, YWHAH, ZBTB9, ZNF526, ZNF692, ZYX

Study: GSE65485
